CPC001 PC3 6H-n-benzylnaltrindole hydrochloride-10.0
Homo sapiens, Enrichr library LINCS L1000 Chem Pert

Set type: genes differentially expressed after treatment with a drug or compound
Resource: https://clue.io/

Up-regulated or higher (37):
- DNAH9 (dynein axonemal heavy chain 9)
- MELK (maternal embryonic leucine zipper kinase)
- RFX1 (regulatory factor X1)
- SOX11 (SRY-box transcription factor 11)
- RIMS2 (regulating synaptic membrane exocytosis 2)
- MAP2K3 (mitogen-activated protein kinase kinase 3)
- ATP2C1 (ATPase secretory pathway Ca2+ transporting 1)
- PTK2B (protein tyrosine kinase 2 beta)
- SPPL2B (signal peptide peptidase like 2B)
- L1CAM (L1 cell adhesion molecule)
- SLC38A7 (solute carrier family 38 member 7)
- SOD2 (superoxide dismutase 2)
- CD320 (CD320 molecule)
- VAV3 (vav guanine nucleotide exchange factor 3)
- TJAP1 (tight junction associated protein 1)
- SERPINB3 (serpin family B member 3)
- IGHM (immunoglobulin heavy constant mu)
- CRTC3 (CREB regulated transcription coactivator 3)
- LAMB4 (laminin subunit beta 4)
- ITGB4 (integrin subunit beta 4)
- SLC29A1 (solute carrier family 29 member 1 (Augustine blood group))
- ADH5 (alcohol dehydrogenase 5 (class III), chi polypeptide)
- PLSCR2 (phospholipid scramblase 2)
- SRGN (serglycin)
- KAZN (kazrin, periplakin interacting protein)
- PHKA1 (phosphorylase kinase regulatory subunit alpha 1)
- AKAP13 (A-kinase anchoring protein 13)
- TMT1A (thiol methyltransferase 1A)
- JMJD7 (jumonji domain containing 7)
- PPP1R14B (protein phosphatase 1 regulatory inhibitor subunit 14B)
- CYP2E1 (cytochrome P450 family 2 subfamily E member 1)
- XK (X-linked Kx blood group antigen, Kell and VPS13A binding protein)
- DKFZP434A062 (uncharacterized LOC26102)
- OPRM1 (opioid receptor mu 1)
- SQLE (squalene epoxidase)
- IDUA (alpha-L-iduronidase)
- C5 (complement C5)

Down-regulated or lower (7):
CLPP, NPBWR2, SLC1A4, CLDN7, CAPN10, ATXN10, TCF12
